Organism: Mus musculus
Source: Enrichr library HDSigDB Mouse 2021
Set type: gene signatures collected for Huntington's disease research
Resource: https://www.hdinhd.org/

Genes (1118):
C1qtnf6, Agfg2, Antxr2, Zkscan3, Emilin2, Gpr135, Gltp, Rassf5, Riok3, Mafk, Echdc2, Tnfsf15, Pced1b, Ptgr1, Cdkn1a, Rasl10a, C1qa, Dock6, Klf5, Clip4, Treml2, Sptlc3, Bmpr1a, Arl5b, Gpr35,
Fhit, Crtc3, Abhd17c, Cttnbp2nl, Ldhd, Rapgef3, Eif4e, Zc3h12a, Cdkn2d, Optn, Trim58, Kank1, Fpr3, Mir22hg, Gstm4, Ahr, Cd79b, Ifitm2, Lonrf3, Ece1, Gfod1, Ccser1, Hspa1b, Cdh26, Proca1,
Hecw2, Foxp2, Thra, Clic4, Scn1b, Tnfsf4, Garnl3, Itga9, Ttc28, Trim32, Furin, Nedd9, Myo6, Urb1, Cd55, Prkn, Disp1, Arl4c, Smim3, Zfp3, Top1mt, Metrnl, Tmem25, Rora, Ccdc136,
Grin2d, Slc27a5, Pgbd1, Trim36, Hal, St6galnac3, Mgl2, Fsbp, Zfyve9, Mpzl3, Mta3, Wnt5b, Steap3, Zbtb12, Plcb1, Phldb1, Ptpn22, Sfxn2, Stard8, Olfml3, Hs3st3b1, Anxa2, P3h2, Naa40, Socs3,
Ctsf, Sir2l1, Osm, Fem1c, Plxnc1, Slc22a4, Nfkbib, Nr1d1, Nr4a3, Arhgef37, Nptxr, Mir23a, Crem, Slc2a6, Ablim1, Rab6a, Tjp2, Cd247, Myorg, Pcdhga7, Ryr1, Itprip, Sgcb, Dact1, Cdkn1c,
Pnpla8, Akip1, Plaur, Ppp1r3g, Igfbp7, Vsig4, Rab11fip4, Acsl3, Rttn, Usp51, Pcdh12, Eif4e3, Ffar4, Ap1s2, Arhgap20, Dnah17, Rad52, Cd36, Etf1, Cyfip2, Nfkb1, Nras, Snai1, Stx1a, Dcbld2,
S1pr4, Aldh7a1, Ptpro, Dnmbp, Sphk1, Plpp7, Abcb4, Eaf1, Slc22a23, Cabyr, Adamts10, Plag1, Klf4, Obsl1, Anpep, Srgap2, Xylb, Kctd20, Ppp1cb, Hip1, Jaml, Mylk, Slc37a4, Stard9, Yy2,
Lrrk1, Rrp12, Tesl2, Itgb8, Arl10, Slc25a4, Inpp1, Cdyl2, Il2rg, Ccr2, Gna13, Apoe, Fry, Adgre1, Ctsw, Cacna1g, Gpr85, Alyreffm7, H3c13, Ppif, Iqsec1, Kctd15, Nhs, Vdr, Cracdl,
Ube2d1, Rnf157, Lfng, P2ry12, Nod2, Fam117a, Marco, Cdc42ep4, Col8a2, Caps2, Fam13a, Adamts13, Acy3, Plekhg5, Adgrf3, Hemk2, Tanc1, Cd101, Hif1a, Rasgrf1, Slc1a3, Plvap, Smarca1, Adam8, Isg20,
Apoc2l, Atf3, Rasal2, Cttnbp2, Adgrg5, Tnni2, Fmnl3, Msto1, Mgam, Gpr183, Crybb1, Rnf139, Slc24a4, Tusc1, Gfap, Bzw1, S100a9, Vim, Scin, Tspan15, S100a4, Wbp2nl, Kynu, Maf, Pcsk6,
Gabarapl1, Rasl11b, Spp1, Insig1, Chchd6, Ranbp2, mt-Nd4l, Rpgrip1l, Tgfbi, Pcdhgb6, Kbtbd11, Bhlhe40, Abca1, Tenm4, Rap2b, Gstm2, Ncf2, Rilpl2, Lif, Tuba4a, Cx3cr1, Lonrf1, P2ry1, Adgrg3, Cyb5rl,
Tgif1, Gem, Sec16b, Lipc, Hk3, Cd22, Maneal, Lmo7, Zfp37, Cd300lb, Mir1291, Pfdn5, Tbc1d2, Spred1, Niban2, Gpr146, Tro, Dipk1a, Kbtbd8, Shmt1, Zdhhc18, Crispld2, Klf10, Peli2, Kcnn4,
Mfap3l, Rragd, Cd81, Slc16a6, Cttn, Tnfrsf11a, Cntnap1, Gimap6, Rgl3, Tmx4, Vegfa, Tnfsf14, Ppfia3, Ehd1, Hes1, Olfml2b, Fhad1, Rabgef1, Nrp2, Mapk6, Map2k3, Bcl3, Scn8a, Plcg1, Megf8,
Acap1, Tamalin, Amot, Armcx2, Thap2, S100a6, Il3ra, Jakmip3, Zdhhc19, Unc79, Thnsl1, Thbs1, Gbp2b, Tfcp2l1, Elf4, Upp1, Mocos, Sema4f, Cit, Gmpr, Itga5, Dsel, Hcn3, Ddr1, Hamp2,
Pabpc1, Arrdc5, Osgin2, Tspan4, Fgr, Jund, Pak6, Mest, Noct, Acsm5, Lsp1, Mertk, Btbd8, Nat8l, Sod2, Pam, Fam72a, Sult1a1, Dapk2, Leap2, Adam28, Sparc, Eif2ak3, Sash1, Arhgap24,
Nhsl1, Dazap2, Fzd8, Lgals9, Capn2, Il1r2, Neb, Nup62cl, Meltf, Nr3c2, Rab3il1, Pcdhgc5, Magi1, Pdlim7, Ceacam2, Anxa9, Kif3c, Cpne8, Runx3, Prkar2b, Klf11, Tpm4, Ttc34, Pwwp3a, Lmnb1,
Phactr1, Pdcd1lg2, Tmtc2, Cad, Ivns1abp, Ivd, Gamt, Bst1, Adgrg1, Tmem217, Chst7, Hsh2d, Traf3ip2, Socs2, Niban3, Lims1, Ankrd34a, Tjp1, Tvp23a, Htra1, Lrfn3, Sik1, Ypel5, Tnfrsf12a, Bmp2k,
P3h4, Tmem106a, Csgalnact2, Tdrkh, Pid1, Trim66, Susd3, Lmtk2, Litaf, Trgc3, Bnc2, Cep170b, Stpg1, Kat2a, H2bc18, Pdgfb, Ripk2, Nlrp12, Dok2, Pmaip1, Trmt13, Sft2d3, Unc5b, Dtnb, Kdm6b,
Dock4, Prpf40b, Ipcef1, Sema3c, Sell, Malt1, Gk5, Rab8b, Ccdc40, Add3, Mxi1, Capns2, Plxna1, Macrod2, Carhsp1, Oxsr1, Ldlrad3, C1qc, Dab2ip, Flt1, Creb5, Cdk18, Edn1, Tmem169, Cd83,
Cdc42ep3, Cyb5d1, Pcdhgc4, Avpi1, Hectd2, Pcdhga9, Smyd4, Atp2b1, Robo3, Ccdc88c, Phlda1, Mfsd2b, Tbc1d4, Glt1d1, Mettl27, Rab20, Cxcr4, C1qb, Myo1g, Lrp11, Pgm5, Serpinb8, Qprt, Snn, Large1,
Cebpb, Tns2, Nampt, Iffo2, Zbtb43, Myom2, Ackr2, G0s2, Cyfip1, Srxn1, Fmnl2, Gch1, Cdc42ep2, Myh3, Neo1, Gpcpd1, Nr4a2, Glud1, Oaf, Mcub, Arrdc4, Cxxc5, Dysf, Vcan, Rab37,
Hpgds, Wnt2b, Dtna, Egr2, Micu3, Nabp1, Gpr84, Tbc1d16, Zfhx2, Azin2, Cnrip1, Mefv, Mtcl1, Josd1, Bach2, Clu, Fam107b, Axl, Ggt7, Serpinh1, Gpr34, Cdin1, Akap12, Pcdhgb2, Prnp,
Mmp9, Csf1r, Intu, Cd93, H3c14, Reck, Lipg, Fbxo33, Hsd17b3, Gipc3, Zbtb21, Adgre5, Plxdc1, Shb, Prmt9, Bcl7a, Tns1, Gpr157, Rtkn, Spire2, Rala, Neil2, Purb, Syap1, Ndrg2,
Nr4a1, Ubap1, Plxna3, Rassf8, Rhou, Snx22, Anks3, Fpr-rs7, Srgn, Nfkbia, Mapk10, Gdf9, B4gat1, Mrnip, Il1rn, Dnttip2, Cd44, Sh3bp5, Kcnma1, Cldn7, Pard3b, Gldn, Agtpbp1, Fosb, Fxyd6,
Ctnnb1, Angptl6, Csgalnact1, Gas2l3, Ahnak, Syn2, Ptp4a2, Lrrc69, Mir221, Bin1, Iqgap1, Ckap4, Zfp28, Zscan30, Fam50b, Fcgbpl1, Cytl1, Rtn1, Man1c1, Arf6, Cdk14, Prelid3a, A2m, Snord33, Bnipl,
Nfatc2, Ffar2, Prom2, Stambpl1, Mrc1, Gipr, Doc2a, Sytl1, Septin9, Slco2b1, Mllt3, Smpd3, mt-Nd2, Sowahd, Inhba, Trem1, Dusp5, Pcdhgb7, Pdp1, Aldh1l2, Arl4a, Epas1, Pcdhgb4, Atp9a, Ier3,
Dip2a, Sh3rf3, Trpm2, Nlrp3, Epb41l2, Etv3l, Agbl3, Lmna, Myo7a, Mctp1, Ablim2, Armc9, Ltc4s, Mapkapk2, Arhgap10, Tdrd9, Basp1, Anxa1, Mboat1, Areg, Apoc1, Plekha7, Col18a1, Lpin3, Cetn3,
Zap70, Ltbp2, Actl10, Sema6c, Birc3, Garem2, Nexn, Iqgap2, Lgals3, Rapgef4, Lcp1, Fscn1, Abcc4, Wfs1, Ttc19, Kcnab2, Wnt5a, Dlec1, Hspb1, Maff, Map3k20, Tnfaip3, Ccdc180, Slc38a1, Asns,
Cacnb4, Cnn2, Nlgn2, Ephb3, Txnrd3, Cdc42se2, Rgs2, Dlg2, Sh3bp4, Hs3st3a1, Rfx2, Ccnd1, Enpp1, Ano7, Polr1f, Trem2, Grb10, Tkt, Kcne1, Map1lc3b, Slc39a8, Apba1, Gabbr1, Frmd4a, Cfb,
Fgfrl1, Atp7b, Paqr8, Efemp2, Slc25a23, Rad54b, Mmp14, Depdc7, Rit1, Gng7, Cytip, Rbfox2, Pcnx2, Dcun1d3, Jag2, Ada, Nudt12, Pde4b, Smo, Cpt1a, Cd276, Fan1, Ifi30, Rab11fip1, Mmachc,
Adcy6, S100a8, Jarid2, Agap1, Eppk1, Mpi, Mgat4a, Itgb1, Taf13, Trmt6, Marcksl1, Ptprs, Celsr2, Slc12a5, Rybp, Ezr, Sdc2, Dapk1, Slc2a5, Drc4, Flnb, Lpar5, Clec12a, Gal3st4, mt-Nd6,
Mmp25, Syt6, Lrrc20, Rnf11, Amacr, Ankrd24, Syt17, Snrk, Acp5, Pik3c2b, Bco2, Jmjd1c, Kif18a, Garem1, Uqcrh, Gnb5, Fut10, Hspa1a, Folr2, Bloc1s2, Ifitm1, Psd, Slc31a2, Stoml1, Farp1,
Mlxipl, Sntb1, Ptch1, Glipr2, Ripor2, Dcst2, Sbds, Pcdhga6, Gstm7, Il15, Cecr2, Catsper2, Mir29a, Sardh, Cacna1a, Dzip1l, Ankrd28, Igsf10, Procr, Rgs16, Phlda2, Clec4e, Dtx4, Lancl2, Gprasp2,
Srgap1, Cyria, Stk39, Kif26b, Golm1, Gpbar1, Gimap3, Ltbp3, Zfp41, Tlr3, Katnal2, Thbd, Il1b, Pltp, Pcdhgb5, Rgcc, Ttc23, Akap5, Moap1, Prag1, Cfd, Sgk2, Paox, Tle1, Tlr7,
Kcna6, Ppp1r16b, Rps6kl1, Fyn, Itgb5, Chmp1b, Spns2, Itpripl1, Slc22a15, Vamp5, Slc35e4, Ppip5k1, Kcnk13, Tmem119, Slc7a8, Nxt1, Mrm1, Fosl1, Pola2, Pcdhga11, Mboat2, Mst1, Alpk3, Tiparp, Mn1,
Arhgap22, Hcar2, Sema4a, Bdh1, Rhbdf2, Icam4, Tmigd3, Nectin3, Gas7, Syne3, Slc45a3, Gpc2, Tppp3, Morc4, Astn2, Slc9b2, Eif5a, Nrip3, Galnt3, Asgr2, Osgepl1, Stk26, Gdpd3, Ctnnal1, Elob,
Vps37b, Pnpla7, Id3, Hivep1, Plek, Klrd1, Nrarp, Rab7b, Gas6, Bricd5, Lats2, Cmklr1, Csf1, Crybg1, Dip2c, Mmp2, Mtus1, Lacc1, Mrtfb, Clic1, Kif17, Mxd1, Tcaf1, Ccdc69, Plp2,
Pde2a, Rin1, Myadm, B4galt5, Tbc1d8b, Zkscan7, Vnn1, Gimap8, Asgr1, Lrp4, Map3k9, Whrn, Pfpl, Ndrg1, Dusp6, Csrnp1, M1ap, Pcdhga10, Slco3a1, Dock3, Lmtk3, Padi2, Zscan20, Sel1l3, Cfp,
Ccl20, Neil1, Map3k8, Syf2, Pde4d, Hbegf, Rny1, Ghrl, Rpl39l, Jmy, Rasgef1b, Gpat3, Nynrin, Cd300e, Gatm, Tmem117, Rflnb, Rbbp8, Emp3, Fosl2, Mep1a, Blnk, Plin2, Nxn, Lta4h,
Crppa, Cdca4, Gask1a, Pmp22, Gpr137c, Mrc2, Spock2, Stk17b, Bhlhe41, Tal1, C5ar1, Nek10, Adora2a, Ccrl2, She, Tubg2, Rasgef1c, Selenok, Plekhb1, Dusp4, Igf1, Hs3st4, Timp1, Tln2, Ndel1,
Ddx21, Cc2d2b, Ctss, Mir155hg, Tmem132a, Nbea, Svil, Etv5, Card11, Itga4, Papss2, Mfsd6, Stx11, Deptor, Khdrbs3, Epb41l5, Flna, Nudt6, Tent5c, Spon2, Anxa6, Psrc1, Pdpn, Hmgb3, Aff3,
Etv3, Abracl, Spag5, Rarg, Tnfrsf21, Sema6b, Pms1, Plbd1, L3mbtl4, Dtx3, Dusp2, Rara, Sde2, Pnp, Myh7b, Slc29a3, Synj2, Sned1, Rgmb, Qpct, Tagln2, Klf13, Mro, Itga2b, Hic1,
Zdhhc20, Ly6e, Nbl1, Dact3, Tmem156, Cand2, Lrp6, Irf4, Ccl3, Emid1, C3, Adam19, Sar1a, Srgap3, Mycbpap, Tnfrsf9, Slc15a2, Kcnj5, Tmem38a, Cpd, Emilin1, Itgad, Tcn2, Naaladl2, Spag16,
Aass, Tnfrsf25, Asrgl1, Btg1, Slc46a1, Lgals1, Inka1, Myof, Actn1, Spdya, Cacna1d, Mcl1, Pim3, Noxa1, Tmem232, Acvr2b, Lypd3, Magi3, Cep41, P2rx1, Pald1, Capns1, St6gal1, Cdca3, Tmod1,
Gsto1, Trib2, Ptgs2, Trpc1, Nfil3, Arl8a, Sertad1, Osbpl6, Sulf2, Slc2a3, Atp6v1f, Akirin2, Cdpf1, Gprasp1, Dnajb5, Rbks, Sh3bgrl3, Pex11g

Gene set: Genes Changed In Microglia Vs Monocytes PMID28671693
Study: PMID:28671693
